Cell-essential genes in PC-14
Homo sapiens, BioGRID ORCS

Genes with a Scaled Bayesian Factor (BF) greater than 0 were identified as fitness genes (hits) for this cell line in this CRISPR screen. The modified BAGEL analysis computed gene-level BFs by the sgRNAs by averaging them instead of summing them. A 5% FDR threshold was used.

Cells: PC-14 (Lung Adenocarcinoma Cell Line)
Setup: Timecourse, 14 Days
Phenotype: cell proliferation
Library: Human CRISPR Library v.1.1 (CRISPRn, knockout, Cas9)
Format: Pool, negative selection
Genes scored: 17995
Analysis: BAGEL
Hit criterion: Score.1 (Bayes Factor) > 0.0
Study: Behan FM (2019), PMID 30971826

Hits (1623):
POLR3F, POLR3B, POLR3A, POLR2K, POLR2G, POLR2F, POLR2C, POLR2B, POLR2A, POLD1, PLK1, PKMYT1, PHF5A, PHB2, PHB1, PGGT1B, PGD, PFDN6, PCNA, PAFAH1B1, OGT, NUTF2, NUP93, NUP85, NUF2,
NSF, NRDE2, NPIPA5, NOP58, SNU13, NEDD8, NCBP2, NCBP1, NAT10, NARS1, CIAO3, NAPG, NAPA, NAA50, MFAP1, MED6, MDN1, MAT2A, MARS1, MAK16, MAD2L1, LSM5, LSM3, LRR1, LCE1E,
KIF23, KIF11, KAT8, INTS9, INTS6, IARS1, HSPA9, HNRNPL, HMGCS1, H2BC15, H2BC7, H2BC3, HINFP, GTPBP4, GSPT1, GRB2, GPN2, GPN1, GMPPB, FAU, FARSB, FAM86B1, ESPL1, ERVW-1, ERH,
EIF4E, EIF4A3, EIF3D, EIF3A, EIF1AX, EFTUD2, EEF2, EEF1A1, DTL, DNM2, DHFR, DHDDS, DDX54, DDX47, DAD1, CYB5A, CTDP1, CTCF, CSE1L, CRNKL1, INTS11, CPSF3, CPSF2, COPB2, COPB1,
CNOT3, CLTC, CKAP5, CHMP2A, CFL1, CENPM, CDK9, CDK1, CDC7, CDC37, CDC27, CDC16, CCT8, YRDC, CCT6A, YPEL5, CCT4, YARS1, CCT3, XRCC6, CCNK, XAB2, CARS1, WEE1, CAPZB,
WDR77, SPOUT1, WDR75, BUB3, WDR43, BRF2, WDR1, BIRC5, VPS28, BCL2L2-PABPN1, VCP, BANF1, UXT, AURKB, UBL5, ATP6V1H, UBE2I, ATP6V1E1, UBE2F, ATP6V1C1, UBA52, ATP6V1B2, U2AF1, ATP6V1A, TYMS,
ATP6V0D1, POLR1F, ATP6V0C, TUBGCP4, ATP2A2, TUBG1, ARMC7, TUBB, ARL2, TUBA1B, ARIH1, TTC27, ANLN, TRAPPC8, ANAPC10, TRAPPC3, ANAPC1, TOP2A, ALG2, THOC2, ALG1L1P, TCP1, ADSL, TBL3, ACTR10,
TBCB, ACTB, TBC1D3F, ACO2, SYMPK, ABCE1, SS18L2, SRSF3, SRSF2, SRSF1, SRP54, SRP19, SPC25, SPC24, SNRPG, SNRPF, SNRPE, SNRPD3, SNRPD1, SNRPA1, SNRNP25, SNRNP200, SNAP23, SMU1, PRELID3B,
SF3B5, SF3B3, SF3B6, SF3A3, SF1, SEC61A1, SEC13, SARS1, RUVBL2, RTF2, RSL24D1, RRS1, RRM1, RPSA, RPS8, RPS7, RPS5, RPS4X, RPS3, RPS29, RPS28, RPS23, RPS21, RPS20, RPS19,
RPS18, RPS16, RPS15A, RPS15, RPS14, RPS12, RPS11, RPLP2, RPL8, RPL7A, RPL7, RPL5, RPL38, RPL37A, RPL36A, RPL36, RPL34, RPL32, RPL31, RPL30, RPL3, RPL27A, RPL26, RPL24, RPL23A,
RPL23, RPL21, RPL19, RPL18A, RPL17, RPL15, RPL13A, RPL13, RPL12, RPL11, RPA3, RPA2, RPA1, RHEB, RGPD6, RCL1, RCC1, RBM14, RBBP4, RANGAP1, RAN, QARS1, PUF60, PSMD6, PSMC5,
PSMC3, PSMC2, PSMC1, PSMB6, PSMB1, PSMA7, PSMA6, PSMA3, PSMA2, PRPF38A, PRPF19, PRELID1, PPWD1, PPIL2, POTEM, VPS18, TBCD, SOD1, PSMB4, MCM3AP, IPO13, MED11, RPS27A, ERCC3, LTO1,
HNRNPK, EIF3F, WDR33, PSMB3, SNW1, HAUS1, RPP21, UBR4, RPF2, GMPS, POLR2D, UPF2, SSU72, POP5, FNTA, DARS1, CTR9, EGFR, AQR, RABL2A, CFAP298, OSGEP, GUK1, GINS4, TSLIG1,
NAMPT, EIF1, SACM1L, DYNC1I2, WDR7, LSM2, DTYMK, BCL2L1, RBX1, GINS2, SUPT16H, ORC6, NIFK, KIF18A, DDX21, SPDL1, RFC5, DBR1, ELOB, PYROXD1, LUC7L3, EIF3B, COPZ1, DDX24, UBTF,
SRSF7, MED20, PDCD11, TRMT112, TICRR, SBDS, RPLP1, TONSL, CHAF1B, RPS13, DHX15, ALG1, UFD1, SCAP, RRP1, PRPF8, TRAPPC1, POLR2E, NUS1, NOP16, RBM39, PPAN, PREB, DCTN3, RAB10,
FPGS, H2BC18, HAUS5, WDR18, EIF5A, MYC, UTP4, PRC1, ACTR2, NIP7, ILF3, CENPK, RBBP5, YBX1, LSM7, CLP1, PPP1R11, PRMT1, KIN, SKA1, PCBP1, CDK7, TRNT1, UBE2H, FNTB,
COPS5, SEH1L, MED4, GINS1, RPL7L1, TSR2, EMC7, SUPT5H, PSMD2, DHX37, PMPCB, PRPF38B, VARS1, RACGAP1, PSMA4, SLC4A7, SF3B4, GPKOW, DDB1, KPNB1, PPP1R12A, AARS1, DDOST, PRPF31, PES1,
ATR, USP39, PTPN23, PSMA5, NUP88, CDC23, PPIL4, MTREX, NVL, HAUS4, TPX2, TOPBP1, RRN3, INTS2, PGAM4, DYNLRB1, HEATR1, RPAP1, PRIM1, POLE, RBMX, RACK1, GTF2A2, MED31, CDT1,
XPO1, PMF1, PRPF40A, EIF2S3, SUPT6H, NCAPG2, CHEK1, ACTL6A, MCM2, DKC1, UTP6, GGPS1, FCF1, EIF2B5, POP1, EIF4A1, SART3, PRPF4, NEDD1, SMC4, THOC5, RPLP0, PSMB5, BYSL, NUBP1,
MPHOSPH10, METAP1, RSL1D1, PFDN2, IGBP1, URB1, SDAD1, UBA1, RBM17, HMGCR, GGTLC2, RIC1, KARS1, RPS6, USP17L5, TUBGCP6, RAD51, TAF10, UBIAD1, PHAX, PAK1IP1, RASA4, RAC1, CCND1, PSMB2,
ZPR1, LSM4, DIMT1, PSMC6, ECD, H2AC14, RABGGTA, CHMP6, SMC1A, DDX18, TUT1, ISCU, EPRS1, EIF2B2, ALAS1, GET3, TIMM23, USPL1, PABPN1, NOP56, TANGO6, SNF8, MCM6, CDC45, CENPW,
SNRNP35, CAD, LARS1, ANKLE2, BRF1, UTP15, TUBGCP2, MRPL34, MYH9, SNRPD2, PSMD3, DDX56, EXOSC3, RPL10A, VMA22, TOP3A, POLR1B, RPS2, RPL6, DUT, BCAS2, CYB5R3, PSMB7, SIN3A, IMP4,
SNRNP27, SPRING1, RPP30, PFAS, CPSF1, ABCB7, ANAPC4, SPCS3, SAP30BP, SRBD1, GTF2E1, UBE2N, PRMT5, ZBTB35, RFC2, EXOSC6, RPP14, UTP20, KRR1, RRM2, FBXO5, NAA15, GTF2B, EIF2B4, GRPEL1,
EIF3I, DONSON, YY1, WDHD1, RPP38, PWP2, RINT1, TAF1C, PCF11, CCNA2, ALG11, EXOSC9, NUP43, ANAPC5, GBF1, RAD17, LONP1, MCM5, CDC123, TARDBP, MED22, POP4, COPA, RRP9, SNAPC3,
SLU7, EIF3CL, PDPK1, HCFC1, MPI, PSMA1, TXNL4B, H3C13, PDCD7, TUBA1C, MZT1, GNL3, CTU1, SRP68, THOC3, EFL1, ACIN1, PNO1, ZMAT2, POLR3H, NOL10, NUP133, RAE1, TOP1, NOL6,
MEPCE, EIF2B3, RPS10, LAS1L, NRBP1, PCID2, TUBGCP3, TARS1, TRAPPC11, DHRSX, HSPA8, PSMD11, CENPN, ELL, PSMD4, PMF1-BGLAP, CDK11A, NUDT21, WDR70, RPL27, SDE2, POLR2H, RABGGTB, PPP1R7, RPL18,
HAUS3, RPL14, NRF1, PSMD14, WDR82, FARSA, MVK, WARS1, VPS25, URI1, TXNL4A, TFRC, SF3A2, RUVBL1, RPS9, RPS24, PPP1CB, POLR2I, IMP3, HAUS6, ETF1, EIF1AD, DDX10, CCT7, CCT2,
YJU2, ARFRP1, EIF6, CSNK1A1, NSL1, SNUPN, NPLOC4, DHX9, GARS1, TP53RK, EXOSC7, TRAPPC2, SEC61G, SCD, COPS2, CDC5L, RIOK2, PPP1R8, BUD31, H3C15, PLK4, BMS1, GTF3C4, FDX2, PSMD13,
ANAPC2, INTS3, MMS22L, WDR25, CLNS1A, RGP1, NOPCHAP1, NAA38, CDC20, DHX33, PPP1R10, GET1, SLC35B1, PTPN11, PCYT1A, UQCRFS1, SRSF11, VIRMA, BUD23, H3-4, RHOA, DGCR8, RMP64, TFIP11, TIMELESS,
POLR2L, HSPE1, HAUS2, TBCA, WDR26, TAF1B, RRP7A, CRCP, ARCN1, PPIA, WDR12, U2AF2, NOB1, ELAC2, TAF1, PDRG1, RBBP6, MIS12, SYS1, GTF2A1, EXOSC4, MAD2L2, DDX20, NOC2L, AMD1,
MYO10, CENPC, SCFD1, HAUS7, DHX16, FIP1L1, FTSJ3, MCM4, LIN52, PCBP2, ABT1, WDR36, UBE2C, LSM11, VPS16, MBTPS1, EXOSC2, XRN2, ELP6, GOSR2, PSMC4, LYRM4, RIOK1, NUP160, AAMP,
SAP18, RPL4, SDHC, DDX42, POLE2, H2BC9, NPAT, NCAPG, FBXW11, PSMG3, XRCC5, LTV1, GTF3C1, CENPT, MED28, RNMT, SENP6, UBAP1, TINF2, AKIRIN2, ACSL3, ATP6V1F, PSMG4, EMC3, ATP6V1D,
SNRNP70, SNAPC5, CEBPZ, SF3A1, AURKA, GTF2H2C, PLRG1, RBMXL1, GPHRB, SNAPC4, NOL9, ATP1A1, PNN, SRPRA, POLR1C, THOC7, PPP1R15B, SLC33A1, GTF3C2, ZNF407, TIMM13, ADSS2, RFC4, POLR3C, CHCHD4,
EIF2S1, INTS7, SAMM50, SBNO1, PPP2R1A, TOMM40, POLA1, PELO, RBBP8, RNGTT, AFG3L2, TNPO3, DPAGT1, TUBGCP5, USP36, DCLRE1B, RPE, CHERP, PRPF18, ELOC, DDX39B, TERF1, AP2S1, MAX, SMG6,
POP7, ALDOA, PFDN1, GEMIN5, MOCS3, LEMD2, H2BC4, DBF4, ATP6AP1, CHORDC1, NSA2, CACTIN, RAB7A, POLA2, ILF2, CHAF1A, RAD21, CEP192, YAE1, MED14, H2BC13, IPO11, CENPA, MTBP, MAEA,
H2AC17, SNAPC2, ATP6V1G1, MED18, PAM16, TTC1, COX20, SYF2, MTOR, STX18, INTS8, CCNH, DDX6, H2AC15, SSRP1, DYNC1H1, TSG101, ELP3, UBA2, SNRPB, MRTO4, ELP1, UTP25, RBM25, KANSL2,
ERCC2, MED30, RAMAC, DNAAF10, LCE2A, RBM19, NOP14, ZBTB11, IMPDH2, DHX8, SFSWAP, TRIM49D1, TIMM44, LCE1F, DCTN2, RPAP2, INTS4, DCTN5, NMD3, NCAPH2, GOLGA6A, UTP18, ZCCHC9, CSTF3, NOP9,
CHMP4B, WDR3, TRRAP, ISG20L2, RPTOR, YKT6, CPSF6, SNAPC1, VDAC1, ZNHIT2, H2AC16, SGO1, RNPC3, FAM25A, NFS1, DHFR2, SF3B2, DPH3, SLC7A6OS, SRP9, PDCL, POMP, CENPE, NAA25, PMPCA,
RHOQ, NUDC, BCCIP, WWTR1, VMP1, SRFBP1, MASTL, MBTPS2, NAA20, RPL37, POLD3, EFR3A, RPL22, SHC1, ACSL4, CXXC1, BRIX1, EXOSC5, MAGED4, ESS2, SRPRB, RPF1, NGDN, RPL35, TRAPPC5,
SKA3, KCMF1, USP5, COPS4, CTPS1, ABCF1, HYPK, MED27, TPRKB, BOP1, TGS1, RARS1, AQP7, POLR3K, HSP90B1, KRTAP5-6, IFITM3, DNAJC17, VPS13D, PISD, CDC73, CDIPT, RAB6A, METTL16, GTF3A,
UBB, DSN1, UTP23, TPR, MED17, TLK2, RFC3, SMARCB1, NDC80, MFN2, THAP1, RFPL4A, TMEM14B, NUP107, TAF12, ZNF705D, FKBP1A, KRTAP5-10, PSMD12, CIAO2B, RPAIN, WDR46, RPN1, NLE1, DMAP1,
NOP10, TGIF1, ZNF335, CMPK1, AK6, DDX27, HSCB, SFPQ, SLC9B1, BUD13, MSTO1, RNPS1, IPO7, SLC25A5, HGS, PDCD2, DSCR4, DCTN6, MCRS1, PRAMEF6, NDUFC2-KCTD14, TBP, FECH, KIF4A, POLR3E,
ALYREF, TSR1, NHP2, RPL26L1, KRTAP4-11, EIF5, RNF168, 729574, AP2M1, KRTAP21-1, WDR5, NUP155, CCT5, WTAP, TTK, UBA6, VHL, TRPM7, SRP14, NOC3L, GPN3, ISY1-RAB43, CENPL, MARK2, USP37,
ZNG1A, GABPA, FAM32A, GTF2F1, SLC7A5, PWP1, EXOSC8, CUL3, SRRT, TAF1D, PKN2, DICER1, HARS1, GNL2, SLC39A7, CNOT1, CCDC12, SART1, GEMIN7, RMP24, FAM86C1P, RNF20, GINS3, EIF3C, ZNF492,
FSAF1, KANSL3, SRCAP, VBP1, MCM3, BANP, PKM, MCL1, ELP4, SKA2, LLPH, TMA16, CDK4, SLBP, COG8, CTAG1B, EIF3G, CRIPTO, RBSN, ATP5MG, DDX23, SEC61B, RBM8A, DROSHA, H2BC8,
DDA1, SMS, RNF4, BIRC6, YTHDC1, EIF2S2, ARGLU1, KRTAP9-4, FKBPL, ACTG1, UBE2V1, PIK3C3, GTF2H4, SETD1A, RPL35A, RPAP3, CEP85, GAK, ALG14, GPHRA, SMG5, ATP6V0B, CCDC59, EGR2, DHX38,
LSM6, URM1, CRCT1, PRPF6, ISY1, SRRM1, THOC1, NAA10, DNAJC8, INTS1, GTF3C5, CENPI, CLASRP, ADRM1, SMC2, TEX10, GPATCH1, POLD2, LDHA, LAGE3, VPS37A, TMEM258, UBE2S, TRAPPC13, SEC63,
CDC26, ZNF730, TXN, NFYC, POLR1A, MED21, VPS35, SOD2, ALAD, DDX41, TIPIN, DDX46, NCAPD2, ABHD17A, KRTAP5-11, NFYB, SMG1, NCAPH, ASH2L, CAP1, UTP11, EXOC1, RAD9A, UBA3, PPAT,
OGDH, RPL10, SREBF1, ALG5, ATP5F1A, COPE, IL9R, PFDN5, DDX52, DEXI, DDX59, SDHD, TMEM183A, HJURP, LIMS3, PDCL3, HNRNPM, INTS12, UBE2L3, MCPH1, DDX11, THAP5, IK, GPS1, VPS29,
NCAPD3, GEMIN8, RAD1, ADAT3, SLC25A3, EIF3J, IDI1, DNAJA3, HNRNPC, ELP2, STRAP, TAF7, NADK, ZSCAN18, CDC40, PDAP1, FUBP1, TRIAP1, SPRTN, STX4, TUBB4B, BACH1, LCE1A, SRP72, NOL7,
PSMD1, UBE2NL, NUCLEOLIN, UMPS, LGALS9, ZNF236, LCE2B, GTF2F2, COPG1, HNRNPF, NUP50, GPR61, CCNL1, AKR1B15, TACC3, HYOU1, MYBBP1A, LCE2C, ESF1, DNAJA1, H2BC11, EAPP, BET1, PSMD7, AHCTF1,
RPRD1B, SPAG5, SMARCE1, RPP40, ILK, ZNG1C, RBMX2, GGTLC1, UPF1, AGAP6, INTS5, PPP4R2, LCE2D, KRTAP4-7, HSPA5, NUFIP1, PI4KA, MMGT1, NUP205, BDP1, SVBP, KRTAP4-8, SLC25A38, ZFAND5, H3C14,
INO80, NDUFB1, EIF3M, PAXBP1, DHX36, NUP214, PRAC1, GNL3L, SUDS3, NUP54, SDHB, CFAP20, POTEJ, HIKESHI, CAMLG, PELP1, RPS19BP1, AKTIP, CDC6, VEZF1, TAF1A, H2BC6, GNA13, CSTF1, EIF3E,
CIAPIN1, GTF2H1, NELFB, FAR2, EIF5AL1, POLR1H, NUP35, LSM14A, USP10, TTC4, SASS6, GOLGA8M, MOB4, H2AC12, NUP98, WBP1, SIGLEC8, HMGA1, KRT86, NOM1, YJU2B, CRKL, H2AC20, TOMM22, NBAS,
CTNNBL1, DIS3, IGLON5, KIF20A, ARPC3, ZNF830, YEATS4, TRMT5, VPS45, PPP2R3C, LSM10, LIN9, NDOR1, H2BC26, SKIC8, CHKA, NACA, MTHFD1, DEFB103B, CMC1, AFG2B, RTCB, SLC25A33, BRD4, PPP1R14B,
HAP1, NOTCH2NLA, DPY30, NUDT4, TARM1, ZMAT5, RBM22, GEMIN6, ARHGAP11A, CDCA8, TUBB4A, DNAJB12, MCM7, SPCS2, ZNF417, RTF1, RNASEK, ANAPC11, EIF4G2, SRSF6, COPS8, LGALS9C, CELSR2, ANTXRL, PPP1R2,
ARID4B, SSB, IARS2, LY75-CD302, C1D, ZC3H8, NDUFB9, NUP153, PRR13, CHMP7, SSX2, NELFE, GMNN, RBM42, RPN2, PPIE, SMC3, OLA1, BTF3, PDCD6IP, PDCD5, ELP5, TRAM1L1, HMGB3, GTF2H2,
MED12, CKS2, FAM133B, RANBP2, METTL14, GLRX5, SUCLA2, ROMO1, WNK1, RB1CC1, CDC42, MTFMT, EEF1B2, CIAO1, NUTM2F, SUGP1, SHQ1, PTMS, RAD51C, RAB1B, CCDC144NL, INCENP, ORC1, MARCHF5, CCNYL1,
CEP350, EAF1, GET4, NUPR2, TUBG2, ZNF285, CCDC144A, IFNL2, PIK3CA, WAPL, CROCC, CPSF4, NDUFA6, METAP2, U2SURP, REV3L, GOT2, DENND10, DNAJC9, RFK, NOP53, USP7, ACTR6, NLRP4, H2AJ,
TCOF1, ASB3, B3GNT2, RPRD2, ADH5, CBX3, ATXN10, EXOC5, RPL28, DYDC1, GTF3C3, PLGLB2, NKAP, ZBTB17, RRP12, COX7B, STX5, PRB1, DUXA, PTDSS1, RFT1, NELFCD, ZWINT, DCAF15, CERS2,
DNTTIP2, SCGB1C1, GJA1, ZNF207, MCM10, KRTAP5-1, UBE2D4, FAHD2B, DRD5, TEKT4, ZFC3H1, POU5F1, IPPK, NOL12, CTDNEP1, POTEI, BACC1, SNRPA, NFE2L3, AATF, UQCRQ, CRLS1, MRPL35, KRTAP4-2, GLRX,
CWC22, PFN1, FAM91A1, NOLC1, HAS1, LENG8, KANSL1, ARL8B, LAMTOR3, MRGPRX3, H2AC6, CCAR1, GEMIN2, HCN2, NOMO2, HAUS8, COG1, TBCC, TNS3, ZNF85, AVPR1A, FCGR1A, NDUFA8, UBE2G2, CLSPN,
SYNPO2L, ANKRD49, DDX55, UPK3BL1, ZNF593, ATIC, PRDX3, DDX3X, HUS1, DEPP1, CHMP3, SFTA2, ZNF578, H2AC18, COG3, POLR3D, UQCRH, BAK1, SUMO2, SPRR2G, ARMC10, SMARCA4, ACTR3, OTOP1, KAT5,
ARF1, KTI12, TMEM167A, TBL1XR1, CDK5RAP3, PRP4K, SOFU1, HEPN1, CIAO2A, SIGLEC11, SPRR1B, NUP62, ZNF587, ATP5PO, NFE2L2, OSBP, ARL11, ZNF212, C1orf35, PLAC9, CNOT7, POLR1D, NDUFA9, MRPL36, UBE2D3,
POFUT4, HPCAL1, CCDC107, NCOA4, ZNF320, CACYBP, MED8, EBNA1BP2, EWSR1, CCDC174, TTI2, TBCE, ALDH9A1, ZFX, CHCHD3, SREK1IP1, SLC39A10, CCL27, RALBP1, CTU2, EXOC7, RNF145, AK4
